Organism: Homo sapiens
Source: Harmonizome dataset Carcinogenome Chemical Perturbation Carcinogenicity Signatures
Set type: small molecule perturbation
Association: gene-small molecule perturbation associations by differential expression of gene following small molecule perturbation
Measurement: gene expression by L1000 assay

Increased expression (25):
NOTCH1, CBR3, RELB, RFNG, MLLT11, SRC, DENND2D, CNPY3, EPHA3, DYNLT3, HOXA10, CCL2, BLMH, GATA3, GSTZ1, SATB1, PRKAG1, WRAP73, EXOSC4, NFATC4, TRIM9, TIAM1, UBE2NL, BZW2, HBG1

Decreased expression (24):
IARS2, LDHD, ST6GALNAC2, ZNF586, CD320, C2CD5, CASP7, CCNB2, YME1L1, PDIA2, IPO13, GNAS, EGF, ATP6V1D, POLR2I, ITGB1BP1, OXA1L, CLDN4, ARID5B, DOC2A, GFRA3, ECHDC3, TOR1A, PLAU

Gene list: CRCGN014_HEPG2_3H:O14
sulfafurazole 40.0 um perturbation at 3 h in HEPG2 (Carcinogenome)
